Organism: Homo sapiens
Source: Enrichr library LINCS L1000 Chem Pert
Set type: genes differentially expressed after treatment with a drug or compound
Resource: https://clue.io/

Up-regulated or higher (28):
- F2RL1 (F2R like trypsin receptor 1)
- TNFAIP6 (TNF alpha induced protein 6)
- SPP1 (secreted phosphoprotein 1)
- CD55 (CD55 molecule (Cromer blood group))
- H4C3 (H4 clustered histone 3)
- AKR1C3 (aldo-keto reductase family 1 member C3)
- AKR1C2 (aldo-keto reductase family 1 member C2)
- FAR2 (fatty acyl-CoA reductase 2)
- TPSAB1 (tryptase alpha/beta 1)
- HERPUD1 (homocysteine inducible ER protein with ubiquitin like domain 1)
- KCNK1 (potassium two pore domain channel subfamily K member 1)
- DDIT4 (DNA damage inducible transcript 4)
- S100P (S100 calcium binding protein P)
- BHLHE40 (basic helix-loop-helix family member e40)
- C6orf62 (chromosome 6 open reading frame 62)
- FOLR1 (folate receptor alpha)
- SFTPB (surfactant protein B)
- IFITM1 (interferon induced transmembrane protein 1)
- COL11A1 (collagen type XI alpha 1 chain)
- NFKBIA (NFKB inhibitor alpha)
- SUPV3L1 (Suv3 like RNA helicase)
- COMP (cartilage oligomeric matrix protein)
- FCGBP (Fc gamma binding protein)
- AKR1C1 (aldo-keto reductase family 1 member C1)
- CEACAM6 (CEA cell adhesion molecule 6)
- ITGB1BP1 (integrin subunit beta 1 binding protein 1)
- IL1R1 (interleukin 1 receptor type 1)
- PRSS2 (serine protease 2)

Down-regulated or lower (36):
CDC42EP3, ITGB1BP1, LEF1, CA2, TIPARP, PROM1, AZGP1, CYP1B1, MYBL1, HTATIP2, F12, CITED2, LTF, JAG1, FZD7, KRT14, ZMAT3, SFRP1, FHL1, MYB, GADD45B, NR2F2, DUSP6, CLU, MLLT11,
GNAI1, SH3BGRL, ADRB2, MS4A1, VAV3, AREG, GRB14, KRT23, E2F2, DEFB1, CD24

Set: LJP005 MDAMB231 3H-YM-201636-3.33
